Organism: Homo sapiens
Source: Harmonizome dataset DeepCoverMOA Drug Mechanisms of Action
Set type: drug perturbation
Association: gene-small molecule associations by differential expression of gene following small molecule perturbation
Measurement: protein expression by mass spectrometry

High expression (99):
- AZGP1 (alpha-2-glycoprotein 1, zinc-binding)
- PRODH (proline dehydrogenase 1)
- RADX (RPA1 related single stranded DNA binding protein, X-linked)
- ANKRD13B (ankyrin repeat domain 13B)
- NFE2L1 (NFE2 like bZIP transcription factor 1)
- HOXA9 (homeobox A9)
- CYP27B1 (cytochrome P450 family 27 subfamily B member 1)
- RPE (ribulose-5-phosphate-3-epimerase)
- ATXN2 (ataxin 2)
- RALGAPB (Ral GTPase activating protein non-catalytic subunit beta)
- C4orf33 (chromosome 4 open reading frame 33)
- MERTK (MER proto-oncogene, tyrosine kinase)
- ZNF564 (zinc finger protein 564)
- B3GALNT1 (beta-1,3-N-acetylgalactosaminyltransferase 1 (Globoside blood group))
- TRIM8 (tripartite motif containing 8)
- RMI2 (RecQ mediated genome instability 2)
- ZNF142 (zinc finger protein 142)
- UBE2G2 (ubiquitin conjugating enzyme E2 G2)
- TCEA2 (transcription elongation factor A2)
- ETS2 (ETS proto-oncogene 2, transcription factor)
- TRIB3 (tribbles pseudokinase 3)
- ZMYND19 (zinc finger MYND-type containing 19)
- CEP68 (centrosomal protein 68)
- MED19 (mediator complex subunit 19)
- RND3 (Rho family GTPase 3)
- USP43 (ubiquitin specific peptidase 43)
- AP5S1 (adaptor related protein complex 5 subunit sigma 1)
- PIP (prolactin induced protein)
- PALM3 (paralemmin 3)
- ZNF8 (zinc finger protein 8)
- RNF135 (ring finger protein 135)
- THAP9 (THAP domain containing 9)
- MAGEA12 (MAGE family member A12)
- IFFO1 (intermediate filament family orphan 1)
- BTG3 (BTG anti-proliferation factor 3)
- R3HDM4 (R3H domain containing 4)
- TFDP2 (transcription factor Dp-2)
- ANKRD46 (ankyrin repeat domain 46)
- SLC25A37 (solute carrier family 25 member 37)
- MAP4K4 (mitogen-activated protein kinase kinase kinase kinase 4)
- TIMM8A (translocase of inner mitochondrial membrane 8A)
- RMND5B (required for meiotic nuclear division 5 homolog B)
- PHLDA3 (pleckstrin homology like domain family A member 3)
- CDC6 (cell division cycle 6)
- PRSS12 (serine protease 12)
- F2R (coagulation factor II thrombin receptor)
- PLEKHG2 (pleckstrin homology and RhoGEF domain containing G2)
- CEMIP (cell migration inducing hyaluronidase 1)
- RPL31 (ribosomal protein L31)
- RPL37 (ribosomal protein L37)
- E2F3 (E2F transcription factor 3)
- CTDSPL (CTD small phosphatase like)
- KLF5 (KLF transcription factor 5)
- EVA1C (eva-1 homolog C)
- SAMD4A (sterile alpha motif domain containing 4A)
- TNFRSF21 (TNF receptor superfamily member 21)
- VHL (von Hippel-Lindau tumor suppressor)
- DYNLT2B (dynein light chain Tctex-type 2B)
- FCHSD2 (FCH and double SH3 domains 2)
- ARL4A (ARF like GTPase 4A)
- C5orf34 (chromosome 5 open reading frame 34)
- ELL2 (elongation factor for RNA polymerase II 2)
- FAM171A1 (family with sequence similarity 171 member A1)
- SFXN5 (sideroflexin 5)
- COMMD6 (COMM domain containing 6)
- AEN (apoptosis enhancing nuclease)
- RNF26 (ring finger protein 26)
- PSMG4 (proteasome assembly chaperone 4)
- VCF1 (VCP nuclear cofactor family member 1)
- FEM1A (fem-1 homolog A)
- TNS2 (tensin 2)
- NTAN1 (N-terminal asparagine amidase)
- CDC25A (cell division cycle 25A)
- NR1H2 (nuclear receptor subfamily 1 group H member 2)
- MOCS2 (molybdenum cofactor synthesis 2)
- ELK4 (ETS transcription factor ELK4)
- STK11IP (serine/threonine kinase 11 interacting protein)
- PAQR7 (progestin and adipoQ receptor family member 7)
- CDCA4 (cell division cycle associated 4)
- JPT1 (Jupiter microtubule associated homolog 1)
- TBC1D14 (TBC1 domain family member 14)
- SPC24 (SPC24 component of NDC80 kinetochore complex)
- HAUS7 (HAUS augmin like complex subunit 7)
- ARL4D (ARF like GTPase 4D)
- PPP1R15B (protein phosphatase 1 regulatory subunit 15B)
- TYSND1 (trypsin like peroxisomal matrix peptidase 1)
- SEMA7A (semaphorin 7A (JohnMiltonHagen blood group))
- PSMG3 (proteasome assembly chaperone 3)
- CLCN2 (chloride voltage-gated channel 2)
- XRCC2 (X-ray repair cross complementing 2)
- SLC39A4 (solute carrier family 39 member 4)
- CCDC91 (coiled-coil domain containing 91)
- GATD1 (glutamine amidotransferase class 1 domain containing 1)
- F3 (coagulation factor III, tissue factor)
- MRGBP (MRG domain binding protein)
- AMD1 (adenosylmethionine decarboxylase 1)
- LRRFIP1 (LRR binding FLII interacting protein 1)
- CCDC28A (coiled-coil domain containing 28A)
- DCLRE1A (DNA cross-link repair 1A)

Low expression (100):
- ACTBL2 (actin beta like 2)
- KLHL23 (kelch like family member 23)
- TGFB1I1 (transforming growth factor beta 1 induced transcript 1)
- TMOD1 (tropomodulin 1)
- RNF126 (ring finger protein 126)
- STMN2 (stathmin 2)
- ARHGEF40 (Rho guanine nucleotide exchange factor 40)
- ZYX (zyxin)
- AKR1C3 (aldo-keto reductase family 1 member C3)
- DRC4 (dynein regulatory complex subunit 4)
- ANKRD18B (ankyrin repeat domain 18B)
- BORCS6 (BLOC-1 related complex subunit 6)
- TRANK1 (tetratricopeptide repeat and ankyrin repeat containing 1)
- GPR180 (G protein-coupled receptor 180)
- CARD8 (caspase recruitment domain family member 8)
- ESYT2 (extended synaptotagmin 2)
- FBXL15 (F-box and leucine rich repeat protein 15)
- SUMF2 (sulfatase modifying factor 2)
- STMN1 (stathmin 1)
- ZNF618 (zinc finger protein 618)
- STOML1 (stomatin like 1)
- AK2 (adenylate kinase 2)
- FN1 (fibronectin 1)
- DERPC (DERPC proline and glycine rich nuclear protein)
- GANC (glucosidase alpha, neutral C)
- FTL (ferritin light chain)
- NMRK1 (nicotinamide riboside kinase 1)
- MED31 (mediator complex subunit 31)
- MAGEA2 (MAGE family member A2)
- PSAP (prosaposin)
- UQCRB (ubiquinol-cytochrome c reductase binding protein)
- EIF4EBP1 (eukaryotic translation initiation factor 4E binding protein 1)
- DXO (decapping exoribonuclease)
- SDHAF4 (succinate dehydrogenase complex assembly factor 4)
- PSME1 (proteasome activator subunit 1)
- DNAH1 (dynein axonemal heavy chain 1)
- FKBP14 (FKBP prolyl isomerase 14)
- TM7SF2 (transmembrane 7 superfamily member 2)
- CFAP36 (cilia and flagella associated protein 36)
- METRN (meteorin, glial cell differentiation regulator)
- HRH1 (histamine receptor H1)
- ABHD2 (abhydrolase domain containing 2, acylglycerol lipase)
- C18orf32 (chromosome 18 open reading frame 32)
- ZSCAN25 (zinc finger and SCAN domain containing 25)
- ETV5 (ETS variant transcription factor 5)
- HSP90AA4P (heat shock protein 90 alpha family class A member 4, pseudogene)
- PXN (paxillin)
- PSMC1 (proteasome 26S subunit, ATPase 1)
- TRHDE (thyrotropin releasing hormone degrading enzyme)
- LYSMD3 (LysM domain containing 3)
- PTPRS (protein tyrosine phosphatase receptor type S)
- MSX2 (msh homeobox 2)
- PMVK (phosphomevalonate kinase)
- ZDHHC3 (zDHHC palmitoyltransferase 3)
- TIAM2 (TIAM Rac1 associated GEF 2)
- ITGB1 (integrin subunit beta 1)
- PPP1R14B (protein phosphatase 1 regulatory inhibitor subunit 14B)
- LYSMD2 (LysM domain containing 2)
- TMEM38B (transmembrane protein 38B)
- MCRIP1 (MAPK regulated corepressor interacting protein 1)
- CMC2 (C-X9-C motif containing 2)
- ZNF324 (zinc finger protein 324)
- MT1X (metallothionein 1X)
- CCDC158 (coiled-coil domain containing 158)
- RCN1 (reticulocalbin 1)
- SNAPIN (SNAP associated protein)
- TPP1 (tripeptidyl peptidase 1)
- SNX29 (sorting nexin 29)
- ZHX2 (zinc fingers and homeoboxes 2)
- UBXN1 (UBX domain protein 1)
- HSPA8 (heat shock protein family A (Hsp70) member 8)
- TMOD3 (tropomodulin 3)
- DGAT1 (diacylglycerol O-acyltransferase 1)
- NUDT8 (nudix hydrolase 8)
- LYRM1 (LYR motif containing 1)
- H2AC18 (H2A clustered histone 18)
- ZNF611 (zinc finger protein 611)
- PDRG1 (p53 and DNA damage regulated 1)
- TMEM64 (transmembrane protein 64)
- FBXW8 (F-box and WD repeat domain containing 8)
- USB1 (U6 snRNA biogenesis phosphodiesterase 1)
- HM13 (histocompatibility minor 13)
- HLA-F (major histocompatibility complex, class I, F)
- SGCE (sarcoglycan epsilon)
- OGDHL (oxoglutarate dehydrogenase L)
- FKBP1A (FKBP prolyl isomerase 1A)
- KLHDC3 (kelch domain containing 3)
- EPDR1 (ependymin related 1)
- TACC3 (transforming acidic coiled-coil containing protein 3)
- CKS1B (CDC28 protein kinase regulatory subunit 1B)
- EXT1 (exostosin glycosyltransferase 1)
- TMT1A (thiol methyltransferase 1A)
- CALU (calumenin)
- RAC3 (Rac family small GTPase 3)
- JMJD8 (jumonji domain containing 8)
- HBA1 (hemoglobin subunit alpha 1)
- GEMIN8 (gem nuclear organelle associated protein 8)
- DSCAML1 (DS cell adhesion molecule like 1)
- ANO8 (anoctamin 8)
- DTD1 (D-aminoacyl-tRNA deacylase 1)

Set: 2,6-Dichlorophenethylamine
Link: https://pubchem.ncbi.nlm.nih.gov/compound/2734101
